Gene set: Azithromycin (hydrate)_SW 1271
Species: Homo sapiens
Database: Harmonizome dataset Tahoe Therapeutics Tahoe 100M Perturbation Atlas
Description: Azithromycin (hydrate) perturbation in SW 1271 cell line (Tahoe Therapeutics)
Set type: drug perturbation
Association: gene-drug perturbation associations by differential expression of gene following drug perturbation
Measurement: gene expression by RNA-seq

Increased expression (100):
- VMP1 (vacuole membrane protein 1)
- AKAP12 (A-kinase anchoring protein 12)
- MACF1 (microtubule actin crosslinking factor 1)
- CD44 (CD44 molecule (IN blood group))
- ITGA2 (integrin subunit alpha 2)
- IMMP2L (inner mitochondrial membrane peptidase subunit 2)
- SMYD3 (SET and MYND domain containing 3)
- BIRC3 (baculoviral IAP repeat containing 3)
- TXNIP (thioredoxin interacting protein)
- DCBLD2 (discoidin, CUB and LCCL domain containing 2)
- GBE1 (1,4-alpha-glucan branching enzyme 1)
- DST (dystonin)
- PALM2AKAP2 (PALM2 and AKAP2 fusion)
- HSP90AA1 (heat shock protein 90 alpha family class A member 1)
- CDCP1 (CUB domain containing protein 1)
- ZEB1 (zinc finger E-box binding homeobox 1)
- IFIT2 (interferon induced protein with tetratricopeptide repeats 2)
- HNRNPU (heterogeneous nuclear ribonucleoprotein U)
- NIPBL (NIPBL cohesin loading factor)
- SVIL (supervillin)
- NAV2 (neuron navigator 2)
- NAP1L1 (nucleosome assembly protein 1 like 1)
- FAF2 (Fas associated factor family member 2)
- CAB39 (calcium binding protein 39)
- MBD5 (methyl-CpG binding domain protein 5)
- FBXL7 (F-box and leucine rich repeat protein 7)
- PCCA (propionyl-CoA carboxylase subunit alpha)
- RNF145 (ring finger protein 145)
- EIF5 (eukaryotic translation initiation factor 5)
- PBX3 (PBX homeobox 3)
- BABAM2 (BRISC and BRCA1 A complex member 2)
- PRKCA (protein kinase C alpha)
- GLCCI1 (glucocorticoid induced 1)
- SMURF2 (SMAD specific E3 ubiquitin protein ligase 2)
- SLC2A13 (solute carrier family 2 member 13)
- PHF14 (PHD finger protein 14)
- FAM3C (FAM3 metabolism regulating signaling molecule C)
- BOD1L1 (biorientation of chromosomes in cell division 1 like 1)
- ABL1 (ABL proto-oncogene 1, non-receptor tyrosine kinase)
- ANTXR2 (ANTXR cell adhesion molecule 2)
- KMT2C (lysine methyltransferase 2C)
- SMAD3 (SMAD family member 3)
- RSRC1 (arginine and serine rich coiled-coil 1)
- ARHGEF12 (Rho guanine nucleotide exchange factor 12)
- IL6ST (interleukin 6 cytokine family signal transducer)
- PCDH7 (protocadherin 7)
- MDGA2 (MAM domain containing glycosylphosphatidylinositol anchor 2)
- IGF2BP3 (insulin like growth factor 2 mRNA binding protein 3)
- ZNF292 (zinc finger protein 292)
- SPATS2 (spermatogenesis associated serine rich 2)
- MSN (moesin)
- EHBP1 (EH domain binding protein 1)
- STXBP1 (syntaxin binding protein 1)
- ERCC6L2 (ERCC excision repair 6 like 2)
- EXT1 (exostosin glycosyltransferase 1)
- ELL2 (elongation factor for RNA polymerase II 2)
- OSMR (oncostatin M receptor)
- EPB41L2 (erythrocyte membrane protein band 4.1 like 2)
- PNISR (PNN interacting serine and arginine rich protein)
- FAM120B (family with sequence similarity 120 member B)
- PITPNC1 (phosphatidylinositol transfer protein cytoplasmic 1)
- ATRX (ATRX chromatin remodeler)
- CEP250 (centrosomal protein 250)
- BCAR3 (BCAR3 adaptor protein, NSP family member)
- FAF1 (Fas associated factor 1)
- RPS12 (ribosomal protein S12)
- CRIM1 (cysteine rich transmembrane BMP regulator 1)
- RANBP2 (RAN binding protein 2)
- RTN4 (reticulon 4)
- WWTR1 (WW domain containing transcription regulator 1)
- SON (SON DNA and RNA binding protein)
- PDE4D (phosphodiesterase 4D)
- SMC4 (structural maintenance of chromosomes 4)
- AGAP1 (ArfGAP with GTPase domain, ankyrin repeat and PH domain 1)
- BRIP1 (BRCA1 interacting DNA helicase 1)
- PTPN12 (protein tyrosine phosphatase non-receptor type 12)
- GOLM2 (golgi membrane protein 2)
- ZSWIM6 (zinc finger SWIM-type containing 6)
- REST (RE1 silencing transcription factor)
- TOM1L2 (target of myb1 like 2 membrane trafficking protein)
- PDCD6IP (programmed cell death 6 interacting protein)
- PRPF40A (pre-mRNA processing factor 40A)
- INHBA (inhibin subunit beta A)
- TBC1D8 (TBC1 domain family member 8)
- BICD1 (BICD cargo adaptor 1)
- ZDBF2 (zinc finger DBF-type containing 2)
- NALF1 (NALCN channel auxiliary factor 1)
- ANKRD28 (ankyrin repeat domain 28)
- MED13L (mediator complex subunit 13L)
- IFIT3 (interferon induced protein with tetratricopeptide repeats 3)
- RPS3 (ribosomal protein S3)
- EXOC6B (exocyst complex component 6B)
- PCLO (piccolo presynaptic cytomatrix protein)
- AFF4 (ALF transcription elongation factor 4)
- NBEA (neurobeachin)
- KIF5B (kinesin family member 5B)
- SETD2 (SET domain containing 2, histone lysine methyltransferase)
- NFE2L2 (NFE2 like bZIP transcription factor 2)
- ZFAND3 (zinc finger AN1-type containing 3)
- ABCA5 (ATP binding cassette subfamily A member 5)

Decreased expression (100):
- VIM (vimentin)
- PTMA (prothymosin alpha)
- TMSB10 (thymosin beta 10)
- HSPA5 (heat shock protein family A (Hsp70) member 5)
- ANXA2 (annexin A2)
- IGFBP3 (insulin like growth factor binding protein 3)
- POTEF (POTE ankyrin domain family member F)
- LDHA (lactate dehydrogenase A)
- LOC112694756 (uncharaterized LOC112694756)
- PABPC1 (poly(A) binding protein cytoplasmic 1)
- PKM (pyruvate kinase M1/2)
- MT2A (metallothionein 2A)
- GAPDH (glyceraldehyde-3-phosphate dehydrogenase)
- ERO1A (endoplasmic reticulum oxidoreductase 1 alpha)
- ANXA1 (annexin A1)
- POLR2A (RNA polymerase II subunit A)
- EIF1 (eukaryotic translation initiation factor 1)
- HSP90B1 (heat shock protein 90 beta family member 1)
- RPLP1 (ribosomal protein lateral stalk subunit P1)
- DNER (delta/notch like EGF repeat containing)
- IGF2 (insulin like growth factor 2)
- FUS (FUS DNA/RNA binding protein)
- SPAG9 (sperm associated antigen 9)
- SNX14 (sorting nexin 14)
- HILPDA (hypoxia inducible lipid droplet associated)
- FTH1 (ferritin heavy chain 1)
- IER3 (immediate early response 3)
- IARS1 (isoleucyl-tRNA synthetase 1)
- IQGAP1 (IQ motif containing GTPase activating protein 1)
- PAWR (pro-apoptotic WT1 regulator)
- ERBIN (erbb2 interacting protein)
- NDRG1 (N-myc downstream regulated 1)
- GFPT1 (glutamine--fructose-6-phosphate transaminase 1)
- GLS2 (glutaminase 2)
- PDPK1 (3-phosphoinositide dependent protein kinase 1)
- N4BP2L2 (NEDD4 binding protein 2 like 2)
- SEPTIN7 (septin 7)
- GNAS (GNAS complex locus)
- EPAS1 (endothelial PAS domain protein 1)
- MAP1B (microtubule associated protein 1B)
- ZNF207 (zinc finger protein 207)
- LPP (LIM domain containing preferred translocation partner in lipoma)
- CDH4 (cadherin 4)
- HDLBP (high density lipoprotein binding protein)
- SPTAN1 (spectrin alpha, non-erythrocytic 1)
- PFN1 (profilin 1)
- ESYT2 (extended synaptotagmin 2)
- SERPINE1 (serpin family E member 1)
- SP100 (SP100 nuclear body protein)
- ADM (adrenomedullin)
- RPL37A (ribosomal protein L37a)
- FNIP1 (folliculin interacting protein 1)
- TMEM123 (transmembrane protein 123)
- STRN3 (striatin 3)
- YWHAZ (tyrosine 3-monooxygenase/tryptophan 5-monooxygenase activation protein zeta)
- PHLDA1 (pleckstrin homology like domain family A member 1)
- TAOK1 (TAO kinase 1)
- PDGFA (platelet derived growth factor subunit A)
- APLP2 (amyloid beta precursor like protein 2)
- EIF2S2 (eukaryotic translation initiation factor 2 subunit beta)
- RNF213 (ring finger protein 213)
- GLG1 (golgi glycoprotein 1)
- ABTB2 (ankyrin repeat and BTB domain containing 2)
- ZCCHC7 (zinc finger CCHC-type containing 7)
- SASH1 (SAM and SH3 domain containing 1)
- HLA-C (major histocompatibility complex, class I, C)
- NR3C1 (nuclear receptor subfamily 3 group C member 1)
- RNASEH2A (ribonuclease H2 subunit A)
- ZBTB10 (zinc finger and BTB domain containing 10)
- UBA6 (ubiquitin like modifier activating enzyme 6)
- DLG1 (discs large MAGUK scaffold protein 1)
- FOSL1 (FOS like 1, AP-1 transcription factor subunit)
- DEK (DEK proto-oncogene)
- NFKBIA (NFKB inhibitor alpha)
- RAB1A (RAB1A, member RAS oncogene family)
- ADAM17 (ADAM metallopeptidase domain 17)
- WNK1 (WNK lysine deficient protein kinase 1)
- MORF4L2 (mortality factor 4 like 2)
- PAFAH1B1 (platelet activating factor acetylhydrolase 1b regulatory subunit 1)
- SF3B2 (splicing factor 3b subunit 2)
- DENND1A (DENN domain containing 1A)
- WDR45B (WD repeat domain 45B)
- GPRC5A (G protein-coupled receptor class C group 5 member A)
- MYOF (myoferlin)
- RPL35A (ribosomal protein L35a)
- AHCTF1 (AT-hook containing transcription factor 1)
- SEC24A (SEC24 homolog A, COPII component)
- TAF1D (TATA-box binding protein associated factor, RNA polymerase I subunit D)
- CPNE1 (copine 1)
- ENO2 (enolase 2)
- EMP1 (epithelial membrane protein 1)
- RPL30 (ribosomal protein L30)
- LGALS1 (galectin 1)
- RPL4 (ribosomal protein L4)
- SETD5 (SET domain containing 5)
- VPS72 (vacuolar protein sorting 72 homolog)
- ZBTB35 (zinc finger and BTB domain containing 35)
- PCNX1 (pecanex 1)
- SETX (senataxin)
- SEC31A (SEC31 homolog A, COPII component)
